LJP005 HS578T 3H-BX-912-10
Homo sapiens, Enrichr library LINCS L1000 Chem Pert

Set type: genes differentially expressed after treatment with a drug or compound
Resource: https://clue.io/

Up-regulated or higher (68):
ADD3, AHNAK, ASCL1, BHLHE40, CERS6, CFH, COMT, CRLF1, CTTN, CXCL5, DDIT4, FASTKD5, FGFR3, FHL1, GPC4, GPM6B, GULP1, HES1, HLA-DQA1, ID2, IGF1, ISG15, ISYNA1, KDELR3, KRT19,
LGALS3BP, LTBP3, MS4A1, MT1E, MT1F, MT1G, MT1M, NFIL3, NMU, NQO1, PAPSS1, PDZK1, PEG10, PI3, PIK3R1, PIR, PLP1, PPL, PRSS21, PTCH1, PTGDS, RAB11FIP1, RARRES2, S100A8, S100A9,
SELENOP, SERPINF1, SESN1, SGCE, SLC39A14, SOCS2, SOX4, ST6GALNAC2, TNFAIP6, TPSAB1, TPSB2, TSC22D3, TSPAN1, TSPAN13, TXNIP, UAP1, UGCG, ZNF91

Down-regulated or lower (69):
- PODXL (podocalyxin like)
- JMJD6 (jumonji domain containing 6, arginine demethylase and lysine hydroxylase)
- GSTA4 (glutathione S-transferase alpha 4)
- RGS4 (regulator of G protein signaling 4)
- MAP7 (microtubule associated protein 7)
- LAMA3 (laminin subunit alpha 3)
- ZNF451 (zinc finger protein 451)
- MCAM (melanoma cell adhesion molecule)
- CRYBG1 (crystallin beta-gamma domain containing 1)
- HLA-DQB1 (major histocompatibility complex, class II, DQ beta 1)
- WIPF1 (WAS/WASL interacting protein family member 1)
- LDHB (lactate dehydrogenase B)
- CDH5 (cadherin 5)
- NAV2 (neuron navigator 2)
- DOCK10 (dedicator of cytokinesis 10)
- N4BP2L1 (NEDD4 binding protein 2 like 1)
- SERPINE1 (serpin family E member 1)
- GIMAP4 (GTPase, IMAP family member 4)
- FABP4 (fatty acid binding protein 4)
- HNMT (histamine N-methyltransferase)
- NEDD9 (neural precursor cell expressed, developmentally down-regulated 9)
- SPOCK2 (SPARC (osteonectin), cwcv and kazal like domains proteoglycan 2)
- HIVEP2 (HIVEP zinc finger 2)
- AZGP1 (alpha-2-glycoprotein 1, zinc-binding)
- CCNF (cyclin F)
- TLR4 (toll like receptor 4)
- LYPD1 (LY6/PLAUR domain containing 1)
- FXYD5 (FXYD domain containing ion transport regulator 5)
- SULF1 (sulfatase 1)
- SORBS1 (sorbin and SH3 domain containing 1)
- PIP (prolactin induced protein)
- AVL9 (AVL9 cell migration associated)
- ADM (adrenomedullin)
- NUP62 (nucleoporin 62)
- PPP1R10 (protein phosphatase 1 regulatory subunit 10)
- CEMIP2 (cell migration inducing hyaluronidase 2)
- ZC3H13 (zinc finger CCCH-type containing 13)
- PSRC1 (proline and serine rich coiled-coil 1)
- SRGN (serglycin)
- OXTR (oxytocin receptor)
- RGCC (regulator of cell cycle)
- MAP3K4 (mitogen-activated protein kinase kinase kinase 4)
- EGR2 (early growth response 2)
- BAZ1A (bromodomain adjacent to zinc finger domain 1A)
- PHLDA1 (pleckstrin homology like domain family A member 1)
- LRIG1 (leucine rich repeats and immunoglobulin like domains 1)
- THBS1 (thrombospondin 1)
- MTCL1 (microtubule crosslinking factor 1)
- GARRE1 (granule associated Rac and RHOG effector 1)
- EDN1 (endothelin 1)
- FGF13 (fibroblast growth factor 13)
- HLA-DQA1 (major histocompatibility complex, class II, DQ alpha 1)
- TLE4 (TLE family member 4, transcriptional corepressor)
- JADE2 (jade family PHD finger 2)
- IRS2 (insulin receptor substrate 2)
- CEMIP (cell migration inducing hyaluronidase 1)
- JUN (Jun proto-oncogene, AP-1 transcription factor subunit)
- CD93 (CD93 molecule)
- FOSL1 (FOS like 1, AP-1 transcription factor subunit)
- ARL4C (ARF like GTPase 4C)
- FBXO21 (F-box protein 21)
- KDM5D (lysine demethylase 5D)
- DST (dystonin)
- RESF1 (retroelement silencing factor 1)
- RIN2 (Ras and Rab interactor 2)
- TBC1D31 (TBC1 domain family member 31)
- CBR3 (carbonyl reductase 3)
- PXDC1 (PX domain containing 1)
- PTGS2 (prostaglandin-endoperoxide synthase 2)
